Organism: Homo sapiens
Source: Harmonizome dataset Carcinogenome Chemical Perturbation Carcinogenicity Signatures
Set type: small molecule perturbation
Association: gene-small molecule perturbation associations by differential expression of gene following small molecule perturbation
Measurement: gene expression by L1000 assay

Increased expression (308):
HMOX1, DRAP1, IER3, WIF1, GLRX, IL1B, EML3, IL36RN, KRT16, MKNK1, TXNRD1, PKIG, TIPARP, CRCT1, ATP6V1F, DNAJB2, SNAP29, FOSL1, GDI1, HSPB7, PLCB3, LYPD3, CD83, PPARD, TIMP2,
SEMA4C, REXO2, TNIP1, GATA2, CWH43, KRT1, SQSTM1, HBEGF, MLPH, TMEM80, AARS1, HDLBP, LOC124906748, POLG2, ADGRE5, DVL1, CLDN4, SLC39A2, PEA15, SH3BGRL3, PRSS3, ALOXE3, NUCB2, POLD4, WBP2,
CORO1A, WDR7, IL1A, IL6, LOC124907782, TPST2, GRK3, CARS1, SNCA, SSBP3, EPHX1, STX1A, KIF5A, PPP2R5B, PLA2G15, PKP1, DLGAP4, SLC10A3, BLVRB, RRAS, PLCXD1, GMPPA, KRT34, NCF2, MLLT11,
IL22RA1, CUEDC1, LIF, LOC114841035, CXCR4, ACOT13, SERPINB2, CDK5, CENPT, TMED9, FTL, VPS37C, OTUB2, CCDC86, MMP24OS, DHRS1, NRIP1, PLEKHM2, ITGAM, VPS37B, KXD1, TACO1, FAM131A, SIN3B, CHRNA9,
RTF2, SH3GL3, UPP1, TRAPPC3, CCR1, NIT1, ABCD1, H2BC21, KRT6A, LSP1, GJA1, DUSP5, VSNL1, MS4A12, PGPEP1, DHRS9, ENTPD3, FLOT1, CAMTA2, ZBTB22, UBE2V1, HBA1, ATP6V1E1, PRAME, H2BC12,
RHOC, CDSN, MEA1, CYP26B1, PDE6D, LPXN, IL24, SLC50A1, RBCK1, SPRR1A, SPEG, TMBIM1, IL36G, SNX15, PSMC5, AQP8, HTR1F, MARCHF2, STBD1, OSGIN1, SERPINB4, MVP, CTF1, KRT6B, DHDDS,
KDM7A, SLC66A2, ZBTB48, IFI35, SMAD7, EMC3, CDK19, EHBP1L1, DEF8, ALDH2, IDH3G, SERTAD2, PHLDA2, ATG4A, PYGB, PRDM1, RTN1, TRAPPC14, CRABP2, SPRR2B, NDEL1, ATG4B, TNFRSF1B, KLF4, HSPB8,
PSORS1C2, COX6A1, CAMK1, LRP10, SLC19A3, HERC3, LRRC32, TSPAN7, SPAG7, LEP, RUBCN, MAP3K8, ADAP2, CHAC1, NAA11, PPP1R11, TALDO1, ACKR3, SOWAHC, GDPD2, PINK1, MAFG, QPCT, LOC107985101, KIAA0513,
CCDC169-SOHLH2, ARPP21, MOSPD3, KLK13, ATOSB, SELENBP1, TMEM40, ZNF133, P2RX4, ZC3H12A, DDR1, TUBB2A, THAP4, NDUFA10, IL1RN, GPR18, STK25, ARAP1, PLEKHO2, ALAS1, KRT9, VCY1B, KDM6B, SHFL, KIAA0319,
TNNT1, NCKIPSD, CCL20, CMTR1, CYB5R2, PIK3CA, PEX26, KCMF1, FUT3, CEMIP2, SLC17A4, MAPK6, DDA1, FGD1, MAP2K1, TCIRG1, PRSS21, CYP11B2, ZFP36, ARID5A, SERPINB3, NAT9, DYNLT3, PI3, MMP10,
ITGB7, PVRIG, H2AC19, MAPK9, S100A12, BABAM1, TLN1, BSCL2, ARHGEF10L, VAMP7, MAPK3, NELFE, SLC3A2, SDK2, PRKCD, PLA2G7, TGM5, MRGBP, DUSP14, DDX41, CLTC, PLBD1, GSDMB, ZNF212, CPEB1,
BANK1, TOM1, ADA, CRADD, GABARAPL1, CSNK2B, H2BC5, CLIC3, BCL2L2, KRT24, RHOH, RAB9A, SLCO1B1, GBA1, SULT2B1, KRT19, TEX2, GUK1, SLC61A1, SARS1, PSG2, GRB2, KCNH2, TGM3, MREG,
ATF3, IRF6, ARHGAP22, TOLLIP, UBXN1, SPG21, PPP1R15A, BHMT2

Decreased expression (329):
ANXA3, KIFBP, PPP2R3C, KIF14, ISOC1, RFX5, TTK, MT2A, CCNB2, FBXO5, KIF20A, KIF11, NOLC1, TWNK, NCAPD3, CDC20, LDHB, PSMG1, KIF23, TGFBR2, SHCBP1, G3BP1, PLK1, ENOPH1, MYC,
FKBP5, HSPA1A, MKI67, ELOVL6, MCMBP, MATR3, SPC25, STMN1, URB2, CDCA3, CNDP2, MELK, PIMREG, OXCT1, PRR15L, CCNA2, NLRP4, PCNP, TCEAL4, F2R, MBIP, RUVBL1, DLGAP5, IARS2, DLAT,
PTPN14, KIF18A, SESN1, MAD2L1, TP53, MBNL2, FZD6, MED17, ASPM, IGFBP7, WDR43, HMMR, UBR7, CDC23, LSM5, GUF1, ATAD2, SPAG5, CENPN, GTPBP8, TOP2A, EML4, AGPAT5, CCNF, CHEK1,
SMARCC1, SRSF3, DTL, INTS13, CAVIN2, DDIT4, TRPC1, TWSG1, SPDL1, PFAS, NDC1, HADH, HSD17B7, FANCI, NDUFA9, CHMP6, HEATR1, CTNNAL1, MRPL3, ORC6, ANKRD10, CDK1, FOXM1, XPNPEP1, IGF2BP2,
UBE2C, CDC25C, ZC3H7A, RAB4A, XPC, KIF15, ACSL3, CRYZ, PLK2, HMGB1, THUMPD1, ECT2, CKS2, KANSL2, SLC35F2, NOL8, CDK4, BMPR1A, MED23, NIPSNAP2, LDHD, CCNG1, TDP1, NUDT21, CENPA,
SLC35A5, NFYB, BIRC5, GNAI1, PEX3, ABHD10, PUM2, GTSE1, SHMT1, MTFR1, NUBP2, MSMO1, PRKDC, PTGES3, FXN, NEK2, SLC37A4, SLC12A2, TIA1, CTPS2, TTC12, ZBTB24, MTR, JPT2, FASN,
PALB2, MCM10, YAF2, HNRNPK, TRIM22, ADNP, CKAP2, SNRPG, GPHN, BBS7, PAK1IP1, ZNF33B, HMGN1, EXO1, CASP8AP2, PDZD8, BTBD1, SRSF2, LRP3, TACC3, RNF4, GOLGA8A, PRPF39, DDX46, PARP4,
HNRNPA2B1, RNF38, MRPL39, POGLUT1, MCM9, COX15, FER, KIF2C, RPA3, DONSON, EI24, JADE2, HNRNPM, XPO1, SUPT16H, REEP5, ZNF189, ZBTB16, PABPC3, TNFRSF10C, BCKDHB, CAND1, FIRRM, NAA16, POGLUT2,
USP1, MDN1, MPC1, PLSCR1, RAD51AP1, HNRNPD, NUP93, ATP1A4, OSMR, KRT7, TMED7, PPRC1, ATP5F1A, ASB7, NOP14, YARS2, TOP2B, SUMF2, GABPA, NEDD4, SON, TASOR2, FASTKD3, EXD2, SGPP1,
ALDH7A1, NDC80, NKX2-2, FAT4, HACD2, COQ2, EBAG9, SPA17, TUBGCP5, SLC25A38, STIL, PARPBP, GATC, ARL6IP1, ATP11A, ZNF227, TSPYL1, UBP1, PYDC1, SNRPE, PEX12, HPRT1, IKZF5, GART, NUCKS1,
THYN1, CTSG, BRCA1, DHX15, DPY19L4, SUV39H1, PARP1, BLM, EDAR, HMGB2, DEPDC1, MTG1, RBM25, DHX29, TRIM24, SKA1, SORL1, DARS2, WDR5B, G6PC3, KIF18B, CBFB, POLK, RPS25, PDCD11,
LMNB1, DZIP1, POLR3K, DCLRE1A, PAXBP1, MTREX, NXPE3, MEX3C, PCMT1, PRPF3, PTPN13, CDR2, NAA35, ERCC6L, CEP55, SLC29A2, NASP, TTC27, SMC4, VRK1, GCSH, RXYLT1, DNAJC9, SCAF8, SLC25A32,
CXCL12, SYNCRIP, CENPI, GIN1, ZNF510, COASY, ERLIN1, TROAP, PDF, RPAP3, KIF4A, F2RL1, POLE2, TMEM243, TOMM70, ARHGAP19, ZNF207, AGO2, PRMT5, RPS26, PVR, PUS7L, DHODH, DCK, DCTN5,
SEC23A, ADI1, KCTD3, APEX1

Gene list: CRCGN015_MCF10A_48H:A07
potassium 1h-indol-3-yl sulfate 104.28 um perturbation at 48 h in MCF10A (Carcinogenome)
